Gene set: BRD-K00377328
Species: Homo sapiens
Database: Harmonizome dataset LINCS L1000 CMAP Chemical Perturbation Consensus Signatures
Set type: small molecule perturbation
Association: gene-small molecule associations by differential expression of gene following small molecule perturbation
Measurement: gene expression by L1000 assay

Increased expression (276):
MSRA, DENND2D, SLC13A3, ALDH9A1, ZKSCAN3, GSPT2, LRRC37A3, LARS1, UNG, ODAD2, DPEP1, CADPS2, CLPX, PLA2R1, KRT32, MYO9A, CYP4B1, RAD54B, SRSF11, IKZF2, SATB1, BCL2L14, VAV3, CYP17A1, CYP21A2,
CLIC2, TMEM147-AS1, KHK, OR10J1, CHST4, TAS2R1, DDO, INPP5B, UMOD, KIAA0319L, PRDM14, PTPRO, USP29, TTTY15, TAAR2, PLEK, SLC22A13, SLC30A3, RHOT1, ZP2, GLYAT, SSX2IP, SMC2, PHIP, NTNG1,
NANOG, RPS24, FERMT1, ATP10B, FLCN, KIAA1614, BUB1B, NOL11, PBLD, EIF1AY, RAB11FIP2, FAM20B, SLC5A12, UQCRB, CXADR, KIF20A, PAFAH2, TAOK1, GPR157, G6PC1, GGTLC1, ALDH7A1, PIN4, JHY, TRIM52,
DBT, PARP8, PBX1, ZNF611, NPHS2, NEK2, MLLT3, USP10, DCPH1, ZNF204P, RPL30, TSPAN12, FBXO9, MFSD11, RMND1, BRME1, RRM2, MTCL2, MEIS2, UBQLN4, KCNA1, ADAT1, RAD21, RPL17, CYP4F2,
CKAP2, ATP8B4, APOL5, NPEPL1, USP33, ASPM, PGM5, S100PBP, PRR11, TMEM53, CASP6, YTHDC2, ZMYM1, PPP1R12B, GIPC2, SLC22A8, CRYGB, MTARC2, ADH6, SLC17A1, SYN3, BTBD8, DENND3, SUZ12, GPSM2,
KCNJ2, MBTPS2, PRAMEF10, CCDC71, DHFR, L1TD1, KDM5D, TMEM11, EBI3, DDX3Y, TNFSF15, TMEM63A, FEN1, PCDHGB5, ELP6, AOAH, CLDN1, NSUN5P1, NUP153, MTMR9, CPT2, OR3A3, CHRM2, ORC1, KPNA1,
RPS15, CETP, SFI1, EHHADH, XRCC2, ANGEL1, UBA5, NUP43, LINC02249, DSTYK, KIF13A, E2F4, LIMK2, TRMT2B, PPP1R9A, SLC22A6, CYP39A1, ERGIC2, XPNPEP2, CEP15, MTR, ADAM30, NOX1, POU5F1B, KIRREL1,
BMAL2, PSMD7, GINS1, AP5M1, CDC7, HOXD13, TRHDE, RNF122, INE1, IMPACT, WDR76, LEPROT, AUTS2, KIF15, FASLG, ZNF573, CRYBB1, SERPINB7, ZBTB38, VSNL1, SNX7, MYO1F, PSMB2, PGLYRP1, DPP8,
CXCR6, KIF18B, DNAH9, HFE, SYNGR1, BUB1, NUP42, PATJ, VENTX, CRYAA, KRIT1, RPUSD2, RPL23A, SLC22A3, STIMATE, NIF3L1, HAO2, GOLGA8H, PROZ, DIP2A, ZZZ3, DDX19A, WRNIP1, BCO1, GPATCH2L,
IL17RA, CFL1, SREK1IP1, TCP11, GABRB2, DPPA4, ABHD18, CDC23, IGSF9B, TAS2R4, RNF125, MAT2B, TCN2, TFAP4, MSH3, SSTR3, ACE2, TDRD12, SLC22A2, GRIN2B, DAPP1, PNISR, NAT8B, ARVCF, BRD8,
NUSAP1, MAP2K7, FOXH1, HELLS, SHCBP1, ADAP2, POU5F1P3, SH3BGRL, GABRA4, UTY, PKP2, GTF2H3, AK4, CCNA2, PIAS1, DDX5, PRC1, SLC12A2, TNFSF10, MAN1A2, POLD3, CCL5, OR10H3, IDO1, CACNB2,
RPL23AP32

Decreased expression (208):
SERTAD3, CCDC92, STK24, TMEM127, USP20, DDIT4, COPS8, EMP1, HDAC4, MSX1, LEF1, TBX2, MAD1L1, EFNB3, PEX5, TRPV2, ASB6, HTRA2, PCDHGB4, DNASE1L1, NSMF, SLC9D1, TRAK1, NAB2, NPM3,
UGP2, SHMT2, PRSS1, AKR1B10, MAVS, PLK3, CTNS, TMBIM1, ABAT, NFKBIE, AKR1C2, SERTAD2, IL3, TICAM1, SYNPO2L, PLXNA2, LMCD1, AKR1C1, SMAD7, GPR35, DLX6, CDA, PDIA5, NFKBIA, GOT1,
MAFB, PJA1, KLHL41, YIF1A, TNNI1, MCL1, KCNG1, MARK2, CACNA1G, HOXC13, DUSP2, ASAP2, PLA2G10, SPATA2L, ENDOG, LYPD3, DLG4, MUC5B, ACVR1, PPP4C, ID1, PDGFA, ULBP1, NR0B2, GATAD2A,
CBLB, TSEN34, STK25, SLPI, SCGN, ELOVL2, APOA2, OR1A1, POLR3D, KAZALD1, SPATS2L, STK16, DNPEP, EPHB6, RABAC1, KRT75, NADK, PALLD, WDR1, NAMPT, IL4, F5, SCCPDH, P3H1, AMDHD2,
DEXI, RRAS, FBRS, NOTCH3, WBP1L, UBE2S, CDK5R1, PPP1R15A, ABHD2, SH3TC1, CD226, FN1, SOX9, PITPNA, IQCK, COXFA4L2, CHST2, ID3, KAT8, LRRC20, BARX2, COLGALT1, INO80B, BHLHE40, SERPINB5,
ABCA11P, PDCD11, TEX261, GMDS, MLANA, BRPF1, MEN1, NR4A3, MYF6, CEBPB, DOK4, ZBTB43, SLC16A6, SLC20A1, ATP2A1, SLC29A2, PLXNA3, GPC3, LRRC32, CRLF1, PFKP, KLF12, TPM3, SIK1, TOM1,
ATP2B1, LMX1B, NFATC1, PLEKHA6, SKI, PRNP, RPL36AL, TRAF4, KLF2, CUEDC2, RRP12, SIX1, MB, MXD1, CRIP2, EDNRA, ZNF365, MIR22HG, PER1, PPIB, IL2, MYH2, S100P, HEY2, MANF,
ATXN2L, PPP6R2, LCN1, ADCY2, ZNF593, C11orf24, RAG2, GNB1, PSCA, INHBA, PLEKHM2, PVR, GMPPA, FGF17, GPRC5C, MYH7, HRC, SH3BGRL3, GHRHR, DCUN1D2, SLC3A2, ZPR1, MUC5AC, CYTH3, PYGM,
SF3B4, IQCE, PPP4R3B, EIF2B2, SPHK1, TALDO1, TFG, TMEM131L
